LJP006 SKBR3 24H-GDC-0941-10
Homo sapiens, Enrichr library LINCS L1000 Chem Pert

Set type: genes differentially expressed after treatment with a drug or compound
Resource: https://clue.io/

Up-regulated or higher (100):
- DCLK1 (doublecortin like kinase 1)
- SAT1 (spermidine/spermine N1-acetyltransferase 1)
- MVP (major vault protein)
- TLR4 (toll like receptor 4)
- EFNA1 (ephrin A1)
- HBP1 (HMG-box transcription factor 1)
- S100P (S100 calcium binding protein P)
- PLIN2 (perilipin 2)
- CAMK2N1 (calcium/calmodulin dependent protein kinase II inhibitor 1)
- ST6GALNAC2 (ST6 N-acetylgalactosaminide alpha-2,6-sialyltransferase 2)
- TRIM22 (tripartite motif containing 22)
- GALNT6 (polypeptide N-acetylgalactosaminyltransferase 6)
- ARHGEF3 (Rho guanine nucleotide exchange factor 3)
- ITGB4 (integrin subunit beta 4)
- WDR45 (WD repeat domain 45)
- EIF4B (eukaryotic translation initiation factor 4B)
- AGR2 (anterior gradient 2, protein disulphide isomerase family member)
- ABCG1 (ATP binding cassette subfamily G member 1)
- IFITM1 (interferon induced transmembrane protein 1)
- TMC5 (transmembrane channel like 5)
- KDM5B (lysine demethylase 5B)
- CREBL2 (cAMP responsive element binding protein like 2)
- RGS10 (regulator of G protein signaling 10)
- DEPTOR (DEP domain containing MTOR interacting protein)
- ATXN1 (ataxin 1)
- MARCKS (myristoylated alanine rich protein kinase C substrate)
- IFI27 (interferon alpha inducible protein 27)
- COLEC12 (collectin subfamily member 12)
- FOXO3 (forkhead box O3)
- CLU (clusterin)
- LAMB1 (laminin subunit beta 1)
- LOC100272216
- SRPX (sushi repeat containing protein X-linked)
- GALNT7 (polypeptide N-acetylgalactosaminyltransferase 7)
- SOX9 (SRY-box transcription factor 9)
- VNN1 (vanin 1)
- LGALS8 (galectin 8)
- ESR1 (estrogen receptor 1)
- FABP4 (fatty acid binding protein 4)
- TJP2 (tight junction protein 2)
- ARHGAP29 (Rho GTPase activating protein 29)
- SDCBP (syndecan binding protein)
- ABCA1 (ATP binding cassette subfamily A member 1)
- CDKN1B (cyclin dependent kinase inhibitor 1B)
- IQGAP1 (IQ motif containing GTPase activating protein 1)
- ASMTL (acetylserotonin O-methyltransferase like)
- MUC5B (mucin 5B, oligomeric mucus/gel-forming)
- N4BP2L1 (NEDD4 binding protein 2 like 1)
- SRGN (serglycin)
- IRS1 (insulin receptor substrate 1)
- IGBP1 (immunoglobulin binding protein 1)
- KRT18 (keratin 18)
- KLK10 (kallikrein related peptidase 10)
- CTDSP2 (CTD small phosphatase 2)
- SLC2A10 (solute carrier family 2 member 10)
- GOLGB1 (golgin B1)
- RTN2 (reticulon 2)
- MUC16 (mucin 16, cell surface associated)
- ARMCX3 (armadillo repeat containing X-linked 3)
- CEACAM6 (CEA cell adhesion molecule 6)
- PAPSS2 (3'-phosphoadenosine 5'-phosphosulfate synthase 2)
- MGLL (monoglyceride lipase)
- MLPH (melanophilin)
- ELF3 (E74 like ETS transcription factor 3)
- PLCB4 (phospholipase C beta 4)
- CDC42BPA (CDC42 binding protein kinase alpha)
- MXRA5 (matrix remodeling associated 5)
- HADHA (hydroxyacyl-CoA dehydrogenase trifunctional multienzyme complex subunit alpha)
- NBPF10 (NBPF member 10)
- FXYD3 (FXYD domain containing ion transport regulator 3)
- DAB2 (DAB adaptor protein 2)
- PLAAT3 (phospholipase A and acyltransferase 3)
- UBXN4 (UBX domain protein 4)
- ATP9A (ATPase phospholipid transporting 9A)
- ERBB3 (erb-b2 receptor tyrosine kinase 3)
- ANXA3 (annexin A3)
- SLC67A1 (solute carrier family 67 member 1)
- MYO6 (myosin VI)
- ADIRF (adipogenesis regulatory factor)
- LGALS1 (galectin 1)
- GRB7 (growth factor receptor bound protein 7)
- SELENOP (selenoprotein P)
- KRT19 (keratin 19)
- SCNN1A (sodium channel epithelial 1 subunit alpha)
- ZNF277 (zinc finger protein 277)
- LXN (latexin)
- GBP2 (guanylate binding protein 2)
- POLR1D (RNA polymerase I and III subunit D)
- CD55 (CD55 molecule (Cromer blood group))
- AMIGO2 (adhesion molecule with Ig like domain 2)
- PLA1A (phospholipase A1 member A)
- CDH11 (cadherin 11)
- MBNL2 (muscleblind like splicing regulator 2)
- TXNIP (thioredoxin interacting protein)
- DNAJC12 (DnaJ heat shock protein family (Hsp40) member C12)
- AGL (amylo-alpha-1,6-glucosidase and 4-alpha-glucanotransferase)
- CPD (carboxypeptidase D)
- LDLR (low density lipoprotein receptor)
- MANSC1 (MANSC domain containing 1)
- SPDEF (SAM pointed domain containing ETS transcription factor)

Down-regulated or lower (81):
CKS2, CCL2, PI3, DDX39A, KPNA2, TMX2, CDC25A, CCNE2, LBR, PTTG1, FABP7, SPINK5, HSD17B6, ECI2, PLK1, CCNA2, MYBL2, IFRD2, CDCA3, SMC4, AURKA, FRZB, SKP2, PARP2, TMEM109,
PNP, BUB1, CA2, CENPA, RFC5, IL1RN, DLGAP5, RRM2, CDKN3, PRPS1, CDC20, TUBG1, UBE2S, KIF20A, BIRC5, NCAPG2, EZH2, RANBP1, NME1, CCNB2, KIF18B, TUBB2A, EFEMP1, CDCA8, PID1,
PBK, MCM4, CYP1B1, SLC39A14, ICMT, SPC25, MAK16, MCM10, MYBL1, TUBB4B, CCNF, EBP, CDK1, SET, TRIP13, SLC35B1, HACD3, TRA2B, GAL, YKT6, TIMM10, NCAPH, LAGE3, CXCL8, PEG10,
DBF4, ZWINT, CDC42, MKI67, HSPA1A, TPM1
